Organism: Homo sapiens
Source: Enrichr library LINCS L1000 Ligand Perturbations
Set type: genes differentially expressed after treatment with a ligand
Resource: https://clue.io/

Up-regulated or higher (148):
ADAMTS1, ANPEP, ATF3, ATP1B1, BAMBI, BCL2A1, BCL3, BHLHE40, BIRC2, BIRC3, BMP2, BTG2, C1S, C3, CA12, CCL2, CCL20, CCL4, CCL8, CD14, CD69, CD83, CDKN1A, CEBPD, CFB,
CSF2, CSGALNACT1, CTSB, CTSS, CX3CL1, CXCL1, CXCL10, CXCL3, CXCL5, CXCL6, CXCL8, CYLD, DLK1, DRAM1, DUSP6, EDN1, EFNA1, EGR2, EHD1, EMP1, FCN1, FOSB, FTH1, G0S2, GBP1,
GCH1, GSAP, HBEGF, ICAM1, IER2, IER3, IFI27, IFITM1, IKBKE, IL1A, IL1B, IL32, IL6, IL7R, INHBA, IRF1, ISG20, JUN, JUNB, KLF4, KLF6, LAMC2, LCN2, LIF, LTB,
MAFF, MAP3K8, MARCKS, MCL1, MIR22HG, MMP1, MMP12, MMP3, MMP9, MX1, NAMPT, NFE2L3, NFKB1, NFKB2, NFKBIA, NFKBIE, NNMT, NR4A1, NR4A2, OPTN, PARP12, PAX8, PDE4B, PDZK1IP1, PHLDA1,
PI3, PLAU, PLAUR, PMAIP1, PPIF, PPP1R15A, PROM1, PTGS2, RCAN1, RELB, RIPK2, S100A8, SAT1, SDC4, SELE, SERPINA1, SERPINA3, SERPINB2, SGK1, SIK1, SLC11A2, SLC39A14, SLC39A8, SOCS3, SOD2,
SOX4, SOX9, SRGN, STAT1, STC1, TAP1, TCIM, TFPI2, THBS1, TICAM1, TNF, TNFAIP2, TNFAIP3, TNFAIP6, TNFRSF10B, TNFRSF11B, TNFSF10, TNIP1, TRAF1, VCAM1, WNT5A, ZC3H12A, ZFP36

Down-regulated or lower (142):
- ENPP2 (ectonucleotide pyrophosphatase/phosphodiesterase 2)
- CRABP1 (cellular retinoic acid binding protein 1)
- TRIP6 (thyroid hormone receptor interactor 6)
- ENO1 (enolase 1)
- CHRDL1 (chordin like 1)
- LAMP5 (lysosome associated membrane protein 5)
- REEP1 (receptor accessory protein 1)
- ALDH1A2 (aldehyde dehydrogenase 1 family member A2)
- CXCL14 (C-X-C motif chemokine ligand 14)
- CDC42EP3 (CDC42 effector protein 3)
- ADIRF (adipogenesis regulatory factor)
- SYBU (syntabulin)
- ALDH7A1 (aldehyde dehydrogenase 7 family member A1)
- ADGRF5 (adhesion G protein-coupled receptor F5)
- GUSBP3 (GUSB pseudogene 3)
- AKR1B10 (aldo-keto reductase family 1 member B10)
- S100A14 (S100 calcium binding protein A14)
- CANX (calnexin)
- TMEM14A (transmembrane protein 14A)
- EZR (ezrin)
- AQP3 (aquaporin 3 (Gill blood group))
- CMAHP (cytidine monophospho-N-acetylneuraminic acid hydroxylase, pseudogene)
- CITED2 (Cbp/p300 interacting transactivator with ED-rich tail 2)
- SMYD3 (SET and MYND domain containing 3)
- MBNL1 (muscleblind like splicing regulator 1)
- RGS2 (regulator of G protein signaling 2)
- NETO2 (neuropilin and tolloid like 2)
- SELENOP (selenoprotein P)
- PRKAR2B (protein kinase cAMP-dependent type II regulatory subunit beta)
- TIMP3 (TIMP metallopeptidase inhibitor 3)
- RBM3 (RNA binding motif protein 3)
- PBX3 (PBX homeobox 3)
- ECM1 (extracellular matrix protein 1)
- TMSB15A (thymosin beta 15A)
- SCGB1A1 (secretoglobin family 1A member 1)
- NR2F2 (nuclear receptor subfamily 2 group F member 2)
- TNFRSF21 (TNF receptor superfamily member 21)
- NDRG2 (NDRG family member 2)
- RGS5 (regulator of G protein signaling 5)
- KRT4 (keratin 4)
- FANCL (FA complementation group L)
- TKT (transketolase)
- YWHAQ (tyrosine 3-monooxygenase/tryptophan 5-monooxygenase activation protein theta)
- QPRT (quinolinate phosphoribosyltransferase)
- NQO1 (NAD(P)H quinone dehydrogenase 1)
- PTPN13 (protein tyrosine phosphatase non-receptor type 13)
- TXN (thioredoxin)
- HSPH1 (heat shock protein family H (Hsp110) member 1)
- PTP4A3 (protein tyrosine phosphatase 4A3)
- ASPN (asporin)
- CA2 (carbonic anhydrase 2)
- BAG3 (BAG cochaperone 3)
- CHGB (chromogranin B)
- ACTN1 (actinin alpha 1)
- TMPO (thymopoietin)
- KLK8 (kallikrein related peptidase 8)
- KLK6 (kallikrein related peptidase 6)
- RELN (reelin)
- KLK5 (kallikrein related peptidase 5)
- CD99 (CD99 molecule (Xg blood group))
- ANXA1 (annexin A1)
- FGFR1 (fibroblast growth factor receptor 1)
- VGLL1 (vestigial like family member 1)
- GLUD2 (glutamate dehydrogenase 2)
- LUM (lumican)
- HMGB3 (high mobility group box 3)
- GAS1 (growth arrest specific 1)
- IGF1 (insulin like growth factor 1)
- CPE (carboxypeptidase E)
- CYP4B1 (cytochrome P450 family 4 subfamily B member 1)
- BUB3 (BUB3 mitotic checkpoint protein)
- APOD (apolipoprotein D)
- PIK3R1 (phosphoinositide-3-kinase regulatory subunit 1)
- DAAM2 (dishevelled associated activator of morphogenesis 2)
- CXCL12 (C-X-C motif chemokine ligand 12)
- ESRP1 (epithelial splicing regulatory protein 1)
- SCGB2A2 (secretoglobin family 2A member 2)
- STK26 (serine/threonine kinase 26)
- PRKCB (protein kinase C beta)
- KRT8 (keratin 8)
- HPGD (15-hydroxyprostaglandin dehydrogenase)
- NEAT1 (nuclear paraspeckle assembly transcript 1)
- MCAM (melanoma cell adhesion molecule)
- SPON2 (spondin 2)
- HSPA6 (heat shock protein family A (Hsp70) member 6)
- OLFML3 (olfactomedin like 3)
- SDC1 (syndecan 1)
- PCLAF (PCNA clamp associated factor)
- EML4 (EMAP like 4)
- KRT13 (keratin 13)
- CRYBG1 (crystallin beta-gamma domain containing 1)
- TPBG (trophoblast glycoprotein)
- ASPH (aspartate beta-hydroxylase)
- GSN (gelsolin)
- CALD1 (caldesmon 1)
- SCD (stearoyl-CoA desaturase)
- EFHD1 (EF-hand domain family member D1)
- SERPINB1 (serpin family B member 1)
- HOXB7 (homeobox B7)
- TSC22D3 (TSC22 domain family member 3)
- F12 (coagulation factor XII)
- OLFML2B (olfactomedin like 2B)
- MALL (mal, T cell differentiation protein like)
- SMC4 (structural maintenance of chromosomes 4)
- FKBP5 (FKBP prolyl isomerase 5)
- PPL (periplakin)
- KRT19 (keratin 19)
- APP (amyloid beta precursor protein)
- EFEMP1 (EGF-like fibulin extracellular matrix protein 1)
- NMU (neuromedin U)
- TGFB3 (transforming growth factor beta 3)
- SLC15A2 (solute carrier family 15 member 2)
- SLBP (stem-loop histone mRNA binding protein)
- YWHAZ (tyrosine 3-monooxygenase/tryptophan 5-monooxygenase activation protein zeta)
- EID1 (EP300 interacting inhibitor of differentiation 1)
- MSMO1 (methylsterol monooxygenase 1)
- GRB7 (growth factor receptor bound protein 7)
- PPP1R3C (protein phosphatase 1 regulatory subunit 3C)
- RNF167 (ring finger protein 167)
- SFN (stratifin)
- CEACAM5 (CEA cell adhesion molecule 5)
- BEX1 (brain expressed X-linked 1)
- LOC440434
- YBX1 (Y-box binding protein 1)
- CRABP2 (cellular retinoic acid binding protein 2)
- GABRP (gamma-aminobutyric acid type A receptor subunit pi)
- PBX1 (PBX homeobox 1)
- BCHE (butyrylcholinesterase)
- PRSS23 (serine protease 23)
- PRELP (proline and arginine rich end leucine rich repeat protein)
- PTN (pleiotrophin)
- VTCN1 (V-set domain containing T cell activation inhibitor 1)
- ALDH3A1 (aldehyde dehydrogenase 3 family member A1)
- SLC29A1 (solute carrier family 29 member 1 (Augustine blood group))
- MYO1B (myosin IB)
- MEIS1 (Meis homeobox 1)
- SH3BGRL (SH3 domain binding glutamate rich protein like)
- SCG2 (secretogranin II)
- SERPINF1 (serpin family F member 1)
- HACD3 (3-hydroxyacyl-CoA dehydratase 3)
- GLUD1 (glutamate dehydrogenase 1)
- ATXN10 (ataxin 10)

Gene set: IL1-HS578T
